SIRT6 OE human GSE28548 sample 1117
Homo sapiens, Enrichr library Gene Perturbations from GEO

Study: GSE28548
Set type: genes differentially expressed after knockdown, knockout, mutation or overexpression of the named gene
Resource: http://www.ncbi.nlm.nih.gov/geo/

Up-regulated or higher (518):
ACTC1 ACTN2 ACVR2B-AS1 ADCY10P1 ADPRM AGAP10P AGAP4 AGAP7P AGAP9 AJUBA ALDH8A1 ALOX12P2 AMOTL2 ANKLE1 ANKRD20A9P ANP32A-IT1 AOC2 AOC3 ARHGEF40 ARIH2OS ARMC2 ASIC3 ATF3 ATF7IP2 ATOSA
BDNF-AS BEND6 BEST1 BHLHE40 BMAL1 BTLA C5AR1 C6orf141 CA3 CACNA2D3 CALCB CARS1 CCDC110 CCDC144BP CCDC160 CCDC17 CCL20 CCN2 CCNL1 CCNYL2 CCT6A3P CD24 CD99P1 CDC42-IT1 CDNF
CEBPG CELSR3 CFAP119 CHAC1 CHKB-CPT1B CHL1 CIDEC CLEC4A CLHC1 CLTRN CLUHP3 CNTNAP1 CPLANE1 CPNE4 CREB5 CREBRF CRYAB CRYGS CSMD3 CSRNP1 CTH CTSK CUX2 CUZD1 CXCL10
CXCL8 CXorf58 CYP1A1 CYP27B1 CYP4F3 DCAF4L1 DDB2 DDIT3 DDX11 DKFZP586B0319 DLX6-AS1 DMRT1 DNAH17 DNAJC25 DOCK3 DTL DUSP5 DUSP5P1 DUSP8 EBLN2 EFNA1 EGFL6 EID3 EIF3C ELSPBP1
EMC3-AS1 EML6 ENO2 ENTPD1-AS1 ENTREP1 ERC2 ERV3-2 ESRP1 EVA1C FAM167A FAM222A FAM223A FAM24B FBLN7 FBXW9 FGF21 FHDC1 FILIP1 FIRRE FLJ00290 FLJ20518 FLJ31715 FLJ36840 FLJ37786 FLJ45482
FNBP1 FOSB FOSL1 FOSL2 FSD1L FUT1 GABARAPL1 GABARAPL3 GABBR1 GABRE GADD45B GAFA1 GATA3 GCM1 GCNA GDAP1L1 GEM GLI1 GNGT1 GOLGA6L5P GOLGA8A GOLGA8B GOLGA8H GORAB GPNMB
GPR158 GPR19 GRHL1 GUSBP3 H2AC6 H2BC21 H2BC8 H2BW4P H4C15 HCN3 HERC2P9 HEY2 HFM1 HLF HMCN1 HMOX1 HOTAIRM1 HRH1 HSPA6 HTR2B ID2-AS1 ID2B IER3 IFFO1 IFIT2
IGSF6 IL1RAPL1 INE1 INHBE INSC INSM2 INTS6-AS1 INTU IQUB IRX5 ISG15 ISG20 ISL2 ITGB1BP2 JDP2 KANSL1 KCNJ14 KCNJ5-AS1 KCNMB3 KCNN2 KDM6B KIF21B KLF10 KLF11 KLF4
KRTAP19-1 LCA5L LHX4-AS1 LIF LINC00265 LINC00520 LINC00537 LINC00592 LINC00619 LINC00622 LINC00624 LINC00685 LINC00960 LINC01554 LINC02249 LINC02603 LOC100128416 LOC100128868 LOC100129406 LOC100130360 LOC100131541 LOC100131564 LOC100131993 LOC100133130 LOC100134822
LOC100190986 LOC100288320 LOC100288985 LOC100289109 LOC100291393 LOC100505501 LOC100505656 LOC100506360 LOC100506395 LOC100506501 LOC100506974 LOC100507009 LOC100507025 LOC100507100 LOC100507372 LOC100507557 LOC100507619 LOC100508147 LOC100509911 LOC100510692 LOC100510697 LOC101926996 LOC101927204 LOC101929144 LOC102606465
LOC114224 LOC151878 LOC153682 LOC200609 LOC202025 LOC202181 LOC257152 LOC283922 LOC284009 LOC284561 LOC285074 LOC388820 LOC389765 LOC401052 LOC401317 LOC401433 LOC439911 LOC441124 LOC642846 LOC645513 LOC727820 LOC728730 LOC729732 LOC91548 LRP1B
LRP5L LRRC37BP1 LRRC39 LRRC69 LRRC74BNL LSMEM1 LTV1 LVRN LYG1 MAFF MAFG MAGEH1 MAK MAP3K14 MAP3K15 MAP3K8 MATN1-AS1 MBL1P MGC12488 MIR17HG MIR181A2HG MIR210HG MIR23AHG MORF4L2 MPP3
MRPL45P2 MUC19 N4BP2L2 NAG18 NAIP NFIL3 NFYC-AS1 NHLH1 NPIPB3 NPIPB5 NPTN-IT1 NR2E1 NR2F1-AS1 NRDC NRG4 NUPR1 NYAP1 ODAD3 ODAD4 OGA OVGP1 PAMR1 PARP6 PCBP4 PCDH8
PCK2 PCSK1 PHF21B PHKG2 PHYHIPL PIDD1 PIGL PIK3IP1-DT PILRA PILRB PIWIL4 PKD1P1 PLAC8L1 PLCD1 PLCG1-AS1 PLGLA PLGLB1 PLIN1 PMEPA1 POLR2J4 PPFIA4 PPP1R13L PPP1R15A PRG4 PRR4
PSPC1 PVT1 RAB33A RAB33B RAB38 RAB39B RAPGEF3 RBM14-RBM4 RBM6 REL RELB RFPL3 RFPL3S RFX3 RGPD6 RHEBL1 RNF139-DT RPL32P3 RPS16P5 RRN3 RRN3P1 RSPH4A RSPH9 RSRP1 RUSC1-AS1
SACK1G SCAF4 SCG5 SEPTIN7P2 SERTAD1 SESN2 SH2B3 SIGLEC15 SIRAL2 SKIL SLC16A1-AS1 SLC16A4 SLC1A4 SLC20A1 SLC22A15 SLC22A4 SLC25A34 SLC27A1 SLC3A2 SLC43A1 SLC6A16 SLC7A11 SLC7A9 SMAD7 SMG1P3
SMG1P5 SMPX SNAI2 SND1-IT1 SNHG1 SNHG12 SNHG15 SNHG17 SNHG8 SNORA28 SORCS1 SOS1-IT1 SOX2-OT SPATA17 SPATA2L SPMIP3 SPRY3 SPRY4-IT1 SRSF4 SSUH2 ST7L ST8SIA5 STARD7-AS1 STBD1 STC1
STC2 STON1-GTF2A1L STX1A SULT4A1 SYNE4 SYNGR3 SYT11 SYT14 SYT4 TAF15 TAF7L TAFA2 TARS1 TBC1D3H TBX19 TBX21 TDH TDRD6 TFEB THAP9-AS1 THSD1P1 THUMPD3-AS1 TIGD6 TIPARP TMBIM1
TMEM121B TMEM161B-DT TMEM225B TMEM255B TMEM31 TMEM79 TNF TNFAIP3 TNFRSF12A TRIB3 TSGA10 TTC21B TUBE1 UAP1L1 UBE2QL1 UNC5CL USP2 VEGFA VLDLR VLDLR-AS1 VMP1 WASH3P WASIR1 WDR31 WHAMM
YJU2B YPEL3 YPEL5 ZBTB21 ZBTB49 ZFAND2A ZFAS1 ZFP36 ZFP69B ZIC5 ZIK1 ZMYM5 ZNF10 ZNF137P ZNF184 ZNF211 ZNF230 ZNF256 ZNF28 ZNF285 ZNF296 ZNF34 ZNF383 ZNF385C ZNF416
ZNF418 ZNF419 ZNF473 ZNF502 ZNF565 ZNF57 ZNF570 ZNF571 ZNF596 ZNF597 ZNF600 ZNF654 ZNF692 ZNF767P ZNF79 ZNF790-AS1 ZNRF2P1 ZRSR2P1

Down-regulated or lower (82):
- CXCL6 (C-X-C motif chemokine ligand 6)
- EXTL1 (exostosin like glycosyltransferase 1)
- LOC100630918
- NCEH1 (neutral cholesterol ester hydrolase 1)
- FAM221B (family with sequence similarity 221 member B)
- IFT70A (intraflagellar transport 70A)
- SLC38A3 (solute carrier family 38 member 3)
- REXO1L1P (REXO1 like 1, pseudogene)
- CALML5 (calmodulin like 5)
- BFSP2 (beaded filament structural protein 2)
- HES5 (hes family bHLH transcription factor 5)
- GZMM (granzyme M)
- LINC01521 (long independently transcribed non-coding RNA 1521)
- CEP83-DT (CEP83 divergent transcript)
- LOC101928943
- TMSB4Y (thymosin beta 4 Y-linked)
- ANKRD42 (ankyrin repeat domain 42)
- CDH10 (cadherin 10)
- EMILIN1 (elastin microfibril interfacer 1)
- H1-3 (H1.3 linker histone, cluster member)
- KLF1 (KLF transcription factor 1)
- THNSL1 (threonine synthase like 1)
- CPA5 (carboxypeptidase A5)
- CD19 (CD19 molecule)
- SLC26A4-AS1 (SLC26A4 antisense RNA 1)
- SNCB (synuclein beta)
- LOC101929897
- PPY2P (pancreatic polypeptide 2, pseudogene)
- CHGA (chromogranin A)
- PRR34 (PRR34 long non-coding RNA)
- LNP1 (leukemia NUP98 fusion partner 1)
- DSPP (dentin sialophosphoprotein)
- LINC01816 (long independently transcribed non-coding RNA 1816)
- LOC101928441
- HAND2 (heart and neural crest derivatives expressed 2)
- GASK1A (golgi associated kinase 1A)
- SLC67A1-AS (SLC67A1 antisense RNA)
- LOC100505976
- C19orf33 (chromosome 19 open reading frame 33)
- CCDC177 (coiled-coil domain containing 177)
- LOC100131180
- ANO9 (anoctamin 9)
- S100A4 (S100 calcium binding protein A4)
- LOC100130285
- SPATA31F2P (SPATA31 subfamily F member 2, pseudogene)
- DEPP1 (DEPP autophagy regulator 1)
- CELA2A (chymotrypsin like elastase 2A)
- H1-4 (H1.4 linker histone, cluster member)
- AMER1 (APC membrane recruitment protein 1)
- SLC17A5 (solute carrier family 17 member 5)
- IFT70B (intraflagellar transport 70B)
- LOC79999
- SLITRK3 (SLIT and NTRK like family member 3)
- C1orf94 (chromosome 1 open reading frame 94)
- DEFB123 (defensin beta 123)
- RASGEF1A (RasGEF domain family member 1A)
- GAS8-AS1 (GAS8 antisense RNA 1)
- C4BPA (complement component 4 binding protein alpha)
- TUBB4A (tubulin beta 4A class IVa)
- KCNH8 (potassium voltage-gated channel subfamily H member 8)
- LOC100289070
- NLRP10 (NLR family pyrin domain containing 10)
- CCDC80 (coiled-coil domain containing 80)
- SAXO1 (stabilizer of axonemal microtubules 1)
- MYLK2 (myosin light chain kinase 2)
- BMP3 (bone morphogenetic protein 3)
- NAP1L3 (nucleosome assembly protein 1 like 3)
- TMT1B (thiol methyltransferase 1B)
- BRCA2 (BRCA2 DNA repair associated)
- DTWD2 (DTW motif tRNA-uridine aminocarboxypropyltransferase 2)
- MTTP (microsomal triglyceride transfer protein)
- AMIGO1 (adhesion molecule with Ig like domain 1)
- TNNI2 (troponin I2, fast skeletal type)
- CWF19L1 (CWF19 like cell cycle control factor 1)
- LPP-AS2 (LPP antisense RNA 2)
- ADIRF (adipogenesis regulatory factor)
- LOC100507165
- MAP2K6 (mitogen-activated protein kinase kinase 6)
- CITED4 (Cbp/p300 interacting transactivator with ED-rich tail 4)
- TRPM2-AS (TRPM2 antisense RNA)
- PRR19 (proline rich 19)
- PAGE4 (PAGE family member 4)
